Organism: Mus musculus
Source: Enrichr library RNAseq Automatic GEO Signatures Mouse
Set type: genes differentially expressed between conditions of a GEO RNA-seq study

Up-regulated or higher (250):
Abca5, Abcb1b, Abhd8, Acp3, Adamtsl5, Adora1, Akr1b1, Aldh3b1, Aldoc, Amn, Ano6, Aph1b, Aph1c, Aplp1, Apol9a, Aprt, Arhgap44, Arhgef16, Arl2bp, Arl3, Arl6, Armcx3, Atp5if1, Atp8a1, Atp9a,
Bace2, BC048546, BC089597, Bco1, Bmp7, C1ql4, C1s1, Ca2, Camk1d, Camk2b, Camkk2, Cav1, Cav2, Ccl9, Cd9, Cdh1, Cdhr2, Cdkn1c, Ces2g, Cfap36, Cgref1, Chic1, Chrdl2, Cibar1, Cobl,
Col15a1, Cox6b2, Cpm, Cpne2, Crym, Ctps2, Cyfip2, Cyp4a12a, Cyp4f16, Cystm1, Dact1, Dcbld2, Dnajc18, Dtd1, Dtnb, Eid1, Eif4e3, Elapor2, Endod1, Enho, Ephb6, Eva1c, Extl1, F2r, Fam114a1,
Fam131c, Fam234b, Fam81a, Fbxo2, Fkbp11, Foxred2, Fras1, Gal3st1, Galnt10, Gca, Ggh, Gimap8, Gimd1, Glb1, Glg1, Gm13841, Gm2a, Gm8210, Gng11, Golm1, Golm2, Gpr162, Grm8, Guca1a, Gusb,
H2-Q2, Hamp2, Hexb, Hlcs, Hsbp1l1, Hspa2, Htr1d, Htra4, Hunk, Icam1, Ifitm3, Irak3, Irf7, Itih5, Itpripl1, Iyd, Kbtbd11, Kctd17, Kifap3, Kl, Klhl13, Ldhb, Lgals1, Limd2, Lsr,
Ltk, Ly6e, Ly75, Map4, Mapre2, Marveld3, Med12l, Megf8, Mfsd6, Mgat5, Micu2, Misp3, Mkrn2os, Mmd2, Mogat2, Morc4, Mpdz, Pfn2, Mpv17l, Mr1, Mrgpre, Msrb3, Mthfd1l, Mtmr7, Mtnr1a,
Mycl, Myh10, Naglu, Nat8, Nat8f5, Necab1, Neu1, Nipal3, Nptx1, Ntrk1, Nxpe2, Nxpe3, Olfm2, Oxtr, Parp3, Pbxip1, Pck2, Pcp4l1, Pdzrn3, Peg10, Pfkm, Pgap6, Pglyrp2, Phlda2, Pkm,
Pla1a, Plcxd1, Plekhb2, Plxna2, Plxnb1, Pmm1, Pnp, Ppl, Ppp1r1b, Ppp4r4, Praf2, Prps2, Prxl2a, Psip1, Psmb8, Ptgr1, Qpct, Rasgrp2, Rbp1, Rdh5, Rec8, Reep5, Rhbg, Rnd2, Ro60,
Robo1, Sall2, Scn1b, Scn4b, Selenom, Selenow, Serpina12, Serpinb6a, Setd7, Sh3bp1, Slc12a4, Slc16a1, Slc16a11, Slc2a4, Slc35f2, Slc39a4, Slc67a1, Slc6a8, Sntb1, Sorl1, St3gal2, Steap2, Susd4, Tcaf1, Tceal9,
Tgfbr2, Tmem176a, Tmem176b, Tmem184c, Tmem200b, Tmem229a, Tmem86a, Tnfsf12, Tpbgl, Tpd52, Treh, Trim2, Trim47, Tspan33, Tspyl4, Tstd1, Ttbk1, Ttc21b, Ttc39a, Tuba8, Ube2u, Ucp2, Vamp5, Wfdc2, Zdhhc2

Down-regulated or lower (250):
1700066M21Rik, Abcg5, Abcg8, Acaa1a, Acaa1b, Acaa2, Acadl, Acadm, Acat1, Acot1, Acot4, Acsm3, Aggf1, Agpat2, Akr1c12, Akr1c13, Aldh3a2, Aldh6a1, Amotl2, Aox3, Arel1, Por, Arl6ip1, Atg3, Atp6v0b,
Atp6v0d2, Azin1, Bach2, BC005561, Bcl2l13, Bmi1, Brd7, Bscl2, Ca5a, Ca8, Camk2n2, Carm1, Casp6, Cbr4, Cdip1, Cdv3, Ces1e, Ces1f, Chd3, Chdh, Chkb, Chpt1, Cipc, Cnmd, Coasy,
Cog4, Coq5, Coq7, Coq9, Cox14, Cox16, Crls1, Csrp3, Cutc, Cyp27a1, Cyp2c23, Cyp2c29, Cyp2c38, Cyp2c67, Cyp2d9, Cyp2e1, Cyp3a25, Cyp4a14, D3Ertd751e, Dcaf10, Dclre1c, Ddah1, Dhrs11, Dis3l, Dlat,
Dnaja3, Dnajb6, Dpys, Dus1l, Eaf1, Echdc3, Eci2, Edrf1, Egln2, Emc1, Esd, Erf, Etfrf1, Fam25a, Fbf1, Fbxo31, Fitm1, G0s2, Gcsh, Gid4, Gins4, Gm4952, Golga7, Gsta4, Gtf2a2,
H1f2, H2bc4, Hadhb, Hars2, Hmbs, Hp1bp3, Hpgd, Hsd3b2, Hycc2, Idh3g, Ifrd2, Ireb2, Kansl2, Kcnc3, Kdm1a, Keg1, L3mbtl2, Lactb, Lamb3, Lias, Lifr, Lrrc56, M6pr, Maz, Mbd3,
Mims1, Mmadhc, Mpc2, Mrpl1, Mrpl11, Mrpl2, Mrpl30, Mrpl44, Mrpl45, Mrpl53, Mrps18b, Mrps7, Msi2, mt-Atp6, mt-Atp8, mt-Cytb, mt-Nd2, mt-Nd4, mt-Nd4l, Mtif2, Mto1, Mtx3, Mug7-ps, Mup21, Mup9,
Mycbp, Ncapd3, Nipsnap3b, Nmnat1, Nop10, Nr1i3, Nsun2, Ntpcr, Nudt19, Omd, Osgepl1, Pak1ip1, Pctp, Pdhx, Pex11a, Pex39, Pex6, Pitpnm1, Pla2g6, Pnldc1, Poldip2, Pole3, Polg, Pop5, Ppm1k,
Prkdc, Ptgr2, Pus7, Ran, Ranbp6, Rcl1, Rd3, Rdh9, Rgn, Rnf4, Rpl29, Rplp1, Rps27l, Rtf2, Sar1b, Cd36, Scyl3, Sde2, Selenoo, Sema5b, Serpina7, Sft2d1, Skp1, Slc16a2, Slc22a26,
Slc25a16, Slc35b2, Slc38a3, Slc8b1, Smarcc1, Smu1, Spc25, Sqor, Srcap, Ss18l2, Stk16, Stoml2, Stradb, Sub1, Sucnr1, Suds3, Supv3l1, Tfb2m, Thap12, Thtpa, Timm29, Timm9, Tk1, Tln2, Tmem106b,
Tmem183a, Tomm22, Topbp1, Trap1, Trip4, Trub1, Ttll5, Tubb4b, Ube2b, Ubp1, Uck1, Ugt1a1, Uox, Upp2, Uqcrb, Usp14, Usp38, Usp7, Vma21, Wdr3, Wfdc21, Xkr9, Zbtb18, Zfp629, Zfp661

Gene set: Anterograde Nuclear-Encoded Fgf21 Lsd1 GSE161286 1
Study: GSE161286
